Organism: Homo sapiens
Source: Enrichr library LINCS L1000 Chem Pert
Set type: genes differentially expressed after treatment with a drug or compound
Resource: https://clue.io/

Up-regulated or higher (33):
ADCY9, ANXA2P1, ANXA2P2, ARHGDIA, ATP6V0A1, CA5BP1, CAPN9, CCL27, CDC14A, CDIP1, CIB2, CPSF7, DCAF11, DTX2, EID1, F3, GNG5, GUSBP11, HMBS, IGF2R, IGFALS, IL1R1, IL22RA1, INPP5K, NR3C1,
NR4A3, NTRK2, PRR16, RADX, RIPOR1, SKP1, SLCO5A1, ZNF862

Down-regulated or lower (107):
CYP4A11, CYP27B1, ICAM1, MELK, CTRL, PLCB3, KAT6A, REEP4, SMNDC1, COL10A1, HSD17B11, PLXNA1, JMJD6, AQP1, ATXN7L1, ZNF586, PACRG, FUT3, DNAJB4, HROB, SOX11, JPT2, APEH, ANKRD36BP2, HPRT1,
CAPZB, PPIL2, CACNA1I, STAT3, ELAC1, COL9A2, SESN1, METRN, TCERG1, PSMD10, ARID5B, DNAJA3, ATP2C1, ARL4D, HTATSF1, CASP3, STAT5B, SLC29A1, CHIC2, DDX19A, AUH, PRPF31, AMDHD2, BBIP1, ARHGAP44,
DAXX, DCAF8, MNAT1, RAB3GAP1, DDIT4, AK2, BNIP3L, CA4, NALF2, DCTD, ANPEP, AURKA, ADCY10, CYLD, PHGDH, NUS1P3, FAM149B1, ABCA6, ACTB, ARF6, CD163, NREP, FOXC2, ANGPTL2, CTF1,
MAP3K4, NPEPL1, CIAO3, ABCA5, SH3BP5, SKIC2, CMKLR1, SLC30A3, EED, PSMD2, TSPAN3, GOLGA2, ARHGAP32, KIF14, NNT, BSPRY, KLHL21, AVL9, USP14, HDAC6, PPP2R5B, NUSAP1, RECK, CARMIL1, ASIC2,
SORBS3, ICAM3, JADE2, ALX3, ABCF1, PLSCR3, PLSCR2

Gene set: CPC004 HT29 6H-daunorubicin-10.0
